Voriconazole_A-172
Homo sapiens, Harmonizome dataset Tahoe Therapeutics Tahoe 100M Perturbation Atlas

Voriconazole perturbation in A-172 cell line (Tahoe Therapeutics)

Set type: drug perturbation
Association: gene-drug perturbation associations by differential expression of gene following drug perturbation
Measurement: gene expression by RNA-seq

Increased expression (100):
FBN1, DCBLD2, SPARC, ABCA1, LOXL2, COL1A2, KLF7, COL3A1, COL5A2, AKT3, KCNMA1, LOX, SBF2, PLAT, ZBTB20, SOD2, FNDC3B, DLG1, CD44, COL8A1, ATP13A3, PSD3, UAP1, PPFIBP1, GLS2,
C1D, OGA, DPYSL3, FTH1, GLIS3, FLNB, MB21D2, SFTPA2, MBNL2, NHS, SCD, RHOBTB3, SPTBN1, SERPINE1, NFE2L1, VPS13C, FRMD5, WDFY1, AVL9, ABCC4, P4HA1, SEPTIN9, SMG1, TNIP1, PRRC2C,
ERRFI1, ARRDC3, BNIP3L, PALM2AKAP2, RUNX1, ITGB1, GPC6, USP34, CDC42BPA, DST, EEF2, KIFAP3, RIPK1, ADAM17, ESYT2, AFDN, CTSB, YWHAQ, YEATS2, NGLY1, B2M, UBE2E1, ITPRID2, MLLT10, GULP1,
RAI14, ANKRD36, NKTR, PHC3, ADAM19, PFKP, FCHSD2, GOLGA4, ZNF148, APP, CYLD, ANK2, WWTR1, FNIP1, NCOR2, ITCH, COG5, TNRC6A, TAOK1, ACTN4, NAV1, FBXL7, CDK19, FAM219A, XPO1

Decreased expression (100):
- HSPA5 (heat shock protein family A (Hsp70) member 5)
- CDH13 (cadherin 13)
- AHNAK (AHNAK nucleoprotein)
- TMSB10 (thymosin beta 10)
- IGFBP3 (insulin like growth factor binding protein 3)
- GAPDH (glyceraldehyde-3-phosphate dehydrogenase)
- CSTB (cystatin B)
- HSP90B1 (heat shock protein 90 beta family member 1)
- ABI3BP (ABI family member 3 binding protein)
- LMNA (lamin A/C)
- ABL2 (ABL proto-oncogene 2, non-receptor tyrosine kinase)
- IFIT3 (interferon induced protein with tetratricopeptide repeats 3)
- S100A10 (S100 calcium binding protein A10)
- TPT1 (tumor protein, translationally-controlled 1)
- VIM (vimentin)
- CANX (calnexin)
- SAMD9 (sterile alpha motif domain containing 9)
- ADAMTS6 (ADAM metallopeptidase with thrombospondin type 1 motif 6)
- ZC3HAV1 (zinc finger CCCH-type containing, antiviral 1)
- IFIT2 (interferon induced protein with tetratricopeptide repeats 2)
- RIGI (RNA sensor RIG-I)
- KCNQ5 (potassium voltage-gated channel subfamily Q member 5)
- CAVIN1 (caveolae associated protein 1)
- TMSB4X (thymosin beta 4 X-linked)
- ASPH (aspartate beta-hydroxylase)
- SQSTM1 (sequestosome 1)
- S100A6 (S100 calcium binding protein A6)
- AHNAK2 (AHNAK nucleoprotein 2)
- CCND1 (cyclin D1)
- FN1 (fibronectin 1)
- SLC38A1 (solute carrier family 38 member 1)
- ZFP36L1 (ZFP36 like 1 zinc finger CCCH-type)
- RPS24 (ribosomal protein S24)
- MAP1B (microtubule associated protein 1B)
- HILPDA (hypoxia inducible lipid droplet associated)
- IFITM3 (interferon induced transmembrane protein 3)
- SP100 (SP100 nuclear body protein)
- MARCKS (myristoylated alanine rich protein kinase C substrate)
- ADM (adrenomedullin)
- STAT1 (signal transducer and activator of transcription 1)
- HSP90AA1 (heat shock protein 90 alpha family class A member 1)
- RPL23 (ribosomal protein L23)
- SLC39A11 (solute carrier family 39 member 11)
- EFNA5 (ephrin A5)
- RND3 (Rho family GTPase 3)
- CACNA2D3 (calcium voltage-gated channel auxiliary subunit alpha2delta 3)
- ANXA2 (annexin A2)
- ISG15 (ISG15 ubiquitin like modifier)
- SEC61G (SEC61 translocon subunit gamma)
- RSAD2 (radical S-adenosyl methionine domain containing 2)
- RPL26 (ribosomal protein L26)
- PTMA (prothymosin alpha)
- RPL35A (ribosomal protein L35a)
- MT2A (metallothionein 2A)
- FSTL1 (follistatin like 1)
- FTL (ferritin light chain)
- ANKRD11 (ankyrin repeat domain 11)
- RPS6KA2 (ribosomal protein S6 kinase A2)
- LRRC17 (leucine rich repeat containing 17)
- RPL34 (ribosomal protein L34)
- IFI16 (interferon gamma inducible protein 16)
- PLXNA2 (plexin A2)
- BRIP1 (BRCA1 interacting DNA helicase 1)
- CDC42EP3 (CDC42 effector protein 3)
- LGALS1 (galectin 1)
- ANXA1 (annexin A1)
- PARP14 (poly(ADP-ribose) polymerase family member 14)
- PBX3 (PBX homeobox 3)
- RBMS3 (RNA binding motif single stranded interacting protein 3)
- IFIH1 (interferon induced with helicase C domain 1)
- IFI6 (interferon alpha inducible protein 6)
- RPL12 (ribosomal protein L12)
- FLT1 (fms related receptor tyrosine kinase 1)
- SORBS2 (sorbin and SH3 domain containing 2)
- LDHA (lactate dehydrogenase A)
- MACF1 (microtubule actin crosslinking factor 1)
- IRF2BP2 (interferon regulatory factor 2 binding protein 2)
- RPL37A (ribosomal protein L37a)
- HLA-C (major histocompatibility complex, class I, C)
- RPLP1 (ribosomal protein lateral stalk subunit P1)
- RRBP1 (ribosome binding protein 1)
- IL7R (interleukin 7 receptor)
- AKAP12 (A-kinase anchoring protein 12)
- PDE4D (phosphodiesterase 4D)
- RPL37 (ribosomal protein L37)
- INTS6 (integrator complex subunit 6)
- CUX1 (cut like homeobox 1)
- RACK1 (receptor for activated C kinase 1)
- HS3ST3A1 (heparan sulfate-glucosamine 3-sulfotransferase 3A1)
- DGKG (diacylglycerol kinase gamma)
- JUN (Jun proto-oncogene, AP-1 transcription factor subunit)
- CRK (CRK proto-oncogene, adaptor protein)
- PRSS23 (serine protease 23)
- AEBP2 (AE binding protein 2)
- CYTH3 (cytohesin 3)
- RPS6 (ribosomal protein S6)
- OASL (2'-5'-oligoadenylate synthetase like)
- EGFR (epidermal growth factor receptor)
- TUBB4B (tubulin beta 4B class IVb)
- GFPT1 (glutamine--fructose-6-phosphate transaminase 1)
